Organism: Homo sapiens
Source: Enrichr library LINCS L1000 Chem Pert
Set type: genes differentially expressed after treatment with a drug or compound
Resource: https://clue.io/

Up-regulated or higher (47):
- COL3A1 (collagen type III alpha 1 chain)
- HMOX1 (heme oxygenase 1)
- TPM1 (tropomyosin 1)
- UCHL1 (ubiquitin C-terminal hydrolase L1)
- CAST (calpastatin)
- RARRES1 (retinoic acid receptor responder 1)
- BHLHE41 (basic helix-loop-helix family member e41)
- GPATCH8 (G-patch domain containing 8)
- HSD17B11 (hydroxysteroid 17-beta dehydrogenase 11)
- BEX1 (brain expressed X-linked 1)
- LGALS1 (galectin 1)
- SYNE3 (spectrin repeat containing nuclear envelope family member 3)
- IFI6 (interferon alpha inducible protein 6)
- KLF9 (KLF transcription factor 9)
- PTPRC (protein tyrosine phosphatase receptor type C)
- NEDD9 (neural precursor cell expressed, developmentally down-regulated 9)
- RHOQ (ras homolog family member Q)
- FGG (fibrinogen gamma chain)
- DDX60 (DExD/H-box helicase 60)
- LY75 (lymphocyte antigen 75)
- KLF6 (KLF transcription factor 6)
- SEL1L3 (SEL1L family member 3)
- COL1A1 (collagen type I alpha 1 chain)
- ELOVL4 (ELOVL fatty acid elongase 4)
- ANXA1 (annexin A1)
- PLSCR3 (phospholipid scramblase 3)
- GATA3 (GATA binding protein 3)
- TUBB2B (tubulin beta 2B class IIb)
- ANGPT1 (angiopoietin 1)
- FAS (Fas cell surface death receptor)
- DST (dystonin)
- ACTA2 (actin alpha 2, smooth muscle)
- RASGRP3 (RAS guanyl releasing protein 3)
- PIEZO2 (piezo type mechanosensitive ion channel component 2)
- CD99 (CD99 molecule (Xg blood group))
- COL1A2 (collagen type I alpha 2 chain)
- QPCT (glutaminyl-peptide cyclotransferase)
- POSTN (periostin)
- NELL2 (neural EGFL like 2)
- ACTG2 (actin gamma 2, smooth muscle)
- COL4A5 (collagen type IV alpha 5 chain)
- CTDSP2 (CTD small phosphatase 2)
- SEPTIN8 (septin 8)
- TFAP2A (transcription factor AP-2 alpha)
- CCN2 (cellular communication network factor 2)
- TNFRSF21 (TNF receptor superfamily member 21)
- NRN1 (neuritin 1)

Down-regulated or lower (57):
CD24, CKS2, VCAM1, MID1IP1, MBP, KCTD12, VAMP8, EIF1AX, TOP2A, FXYD6, RFC2, HELLS, HPRT1, H2BC8, GALNT3, RPS6KA5, EFHD2, MRPS12, PCNA, PLOD2, TFRC, EZH2, IL1RN, IGHM, RPS6KA1,
NXT1, ATP1B1, LAPTM4B, MMP12, KAZN, LSM5, SLCO4A1, WASF1, SLC5A3, IGFBP4, RIN2, PHLDA2, HSPD1, AK4, EMG1, TPM4, EZR, TCL1A, ENPP2, PGAM1, SPR, CENPU, GINS1, ARPP19, C1QBP,
KRT13, GEM, ENC1, RGS2, RRM2, MRTO4, ANXA3

Gene set: LJP008 HCC515 24H-GSK-1059615-3.33
